# LJP006 MCF7 3H-ZSTK-474-0.12

Organism: Homo sapiens
Source: Enrichr library LINCS L1000 Chem Pert
Set type: genes differentially expressed after treatment with a drug or compound
Resource: https://clue.io/

Up-regulated or higher (43):
- ADD3 (adducin 3)
- ADRB2 (adrenoceptor beta 2)
- BCHE (butyrylcholinesterase)
- CD200 (CD200 molecule)
- CDH1 (cadherin 1)
- COL3A1 (collagen type III alpha 1 chain)
- CSRP2 (cysteine and glycine rich protein 2)
- CTSZ (cathepsin Z)
- CXADR (CXADR cell adhesion molecule)
- CXCL3 (C-X-C motif chemokine ligand 3)
- DDX3Y (DEAD-box helicase 3 Y-linked)
- DIO2 (iodothyronine deiodinase 2)
- ESR1 (estrogen receptor 1)
- GJA1 (gap junction protein alpha 1)
- GULP1 (GULP PTB domain containing engulfment adaptor 1)
- HPGD (15-hydroxyprostaglandin dehydrogenase)
- IQGAP2 (IQ motif containing GTPase activating protein 2)
- ITM2A (integral membrane protein 2A)
- KDM5D (lysine demethylase 5D)
- ME1 (malic enzyme 1)
- ME2 (malic enzyme 2)
- MEF2C (myocyte enhancer factor 2C)
- NRIP1 (nuclear receptor interacting protein 1)
- OLFM1 (olfactomedin 1)
- OSBPL1A (oxysterol binding protein like 1A)
- PAN2 (poly(A) specific ribonuclease subunit PAN2)
- PBX1 (PBX homeobox 1)
- PRKAR2B (protein kinase cAMP-dependent type II regulatory subunit beta)
- PTN (pleiotrophin)
- RNASE4 (ribonuclease A family member 4)
- RPL37A (ribosomal protein L37a)
- RPL38 (ribosomal protein L38)
- RPS11 (ribosomal protein S11)
- RPS4Y1 (ribosomal protein S4 Y-linked 1)
- SATB1 (SATB homeobox 1)
- SLC39A6 (solute carrier family 39 member 6)
- SULT1A1 (sulfotransferase family 1A member 1)
- TCF12 (transcription factor 12)
- TCF4 (transcription factor 4)
- TM4SF1 (transmembrane 4 L six family member 1)
- TMEM47 (transmembrane protein 47)
- TMSB15A (thymosin beta 15A)
- VWA5A (von Willebrand factor A domain containing 5A)

Down-regulated or lower (17):
- CALB1 (calbindin 1)
- CDC25B (cell division cycle 25B)
- CEACAM5 (CEA cell adhesion molecule 5)
- CEMIP (cell migration inducing hyaluronidase 1)
- CMAHP (cytidine monophospho-N-acetylneuraminic acid hydroxylase, pseudogene)
- FCER1A (Fc epsilon receptor Ia)
- GNLY (granulysin)
- HLA-DRA (major histocompatibility complex, class II, DR alpha)
- HOXC6 (homeobox C6)
- PDZK1IP1 (PDZK1 interacting protein 1)
- PGGHG (protein-glucosylgalactosylhydroxylysine glucosidase)
- RRS1 (regulator of ribosome synthesis 1)
- RUNX3 (RUNX family transcription factor 3)
- SDC1 (syndecan 1)
- TIMM9 (translocase of inner mitochondrial membrane 9)
- TPBG (trophoblast glycoprotein)
- XIST (X inactive specific transcript)
